CPC017 A375 6H-ryuvidine-10.0
Homo sapiens, Enrichr library LINCS L1000 Chem Pert

Set type: genes differentially expressed after treatment with a drug or compound
Resource: https://clue.io/

Up-regulated or higher (135):
AAK1 ADAM10 ADAM11 ADAMTS8 ADRA1A AK2 AKT1 ALDH3A1 APOE AQP1 AR ARHGAP22 ARHGAP35 ARL6IP1 ARL6IP4 ASMT ATP1A1 ATXN2L AURKA BAIAP2 BAP1 BATF BAZ2A BCLAF1 BMP3
BZW1 C11orf71 CA4 CACNA1I CACNG4 CACNG5 CALHM2 CAP2 CAPN10 CARMIL1 CASQ1 CCDC59 CCL5 CCND1 CCR9 CD44 CDT1 CEP72 CHD7 CHD8 CLDN7 CLN8 CNMD COL10A1 COPZ2
DDX47 DGCR11 DHRS12 DICER1 DKK3 DNAH3 DNTTIP2 DPYSL3 DSG2 DTL DTNA DUSP5 DYNC1LI2 EDA EHMT1 EIF1AX EIF2S2 EIF4B EIF4E2 EN1 FBXL12 FNDC4 FOXC2 FUBP1 GABRB3
GALNT10 GLP2R GNAQ GPR22 GUF1 GULP1 GYPA GYS1 H4C4 HAVCR1 HDAC6 HDGFL3 HEMK1 HGF HIGD1B HIGD2A HNF4G HOMER2 ICOS IKBKB IL13RA1 IL27RA ITGA5 ITGA6 KLHL35
L1CAM LAP3 LIMCH1 MPC2 MTERF3 NOSIP NOTCH1 NQO2 NR0B1 OAT OTUB1 PAGR1 PAIP1 PKP3 PPP2R3C PRCP PTK2B PTPN22 RANBP9 REX1BD RRAGA SGF29 SMNDC1 ST6GAL1 TCERG1
TGFB2 TGM1 TMEM97 UGGT1 UTP14A UTP25 XK ZC3H7B ZNF148 ZNF512B

Down-regulated or lower (27):
- ADD3 (adducin 3)
- AIF1 (allograft inflammatory factor 1)
- ARG2 (arginase 2)
- ATP8B2 (ATPase phospholipid transporting 8B2)
- ATXN2 (ataxin 2)
- EGFR (epidermal growth factor receptor)
- F7 (coagulation factor VII)
- GRIN1 (glutamate ionotropic receptor NMDA type subunit 1)
- HFE (homeostatic iron regulator)
- IGF2BP2 (insulin like growth factor 2 mRNA binding protein 2)
- MELK (maternal embryonic leucine zipper kinase)
- MPP3 (MAGUK p55 scaffold protein 3)
- MVB12B (multivesicular body subunit 12B)
- UBE3C (ubiquitin protein ligase E3C)
- YME1L1 (YME1 like 1 ATPase)
- ZNF783 (zinc finger protein 783)
- ZNF787 (zinc finger protein 787)
- ZNF79 (zinc finger protein 79)
- ZNHIT2 (zinc finger HIT-type containing 2)
- ZNHIT3 (zinc finger HIT-type containing 3)
- ZNHIT6 (zinc finger HIT-type containing 6)
- ZSCAN12 (zinc finger and SCAN domain containing 12)
- ZSCAN16 (zinc finger and SCAN domain containing 16)
- ZSCAN2 (zinc finger and SCAN domain containing 2)
- ZSCAN5A (zinc finger and SCAN domain containing 5A)
- ZYX (zyxin)
- ZZEF1 (zinc finger ZZ-type and EF-hand domain containing 1)
